# CPC014 SKB 24H-ei-228-10.0

Organism: Homo sapiens
Source: Enrichr library LINCS L1000 Chem Pert
Set type: genes differentially expressed after treatment with a drug or compound
Resource: https://clue.io/

Up-regulated or higher (27):
- TMEM267 (transmembrane protein 267)
- CD40 (CD40 molecule)
- FBXL6 (F-box and leucine rich repeat protein 6)
- ATXN7L1 (ataxin 7 like 1)
- CASKIN2 (CASK interacting protein 2)
- ETHE1 (ETHE1 persulfide dioxygenase)
- SGF29 (SAGA complex associated factor 29)
- HPRT1 (hypoxanthine phosphoribosyltransferase 1)
- RPP38 (ribonuclease P/MRP subunit p38)
- PMM2 (phosphomannomutase 2)
- CLN3 (CLN3 lysosomal/endosomal transmembrane protein, battenin)
- CENPM (centromere protein M)
- CACFD1 (calcium channel flower domain containing 1)
- DHRS12 (dehydrogenase/reductase 12)
- BNC2 (basonuclin zinc finger protein 2)
- RBM6 (RNA binding motif protein 6)
- C1orf56 (chromosome 1 open reading frame 56)
- SYNGR3 (synaptogyrin 3)
- ANKRD12 (ankyrin repeat domain 12)
- DTL (denticleless E3 ubiquitin protein ligase adapter)
- ADAM10 (ADAM metallopeptidase domain 10)
- CYP2J2 (cytochrome P450 family 2 subfamily J member 2)
- ALDOB (aldolase, fructose-bisphosphate B)
- PTK2B (protein tyrosine kinase 2 beta)
- CD81 (CD81 molecule)
- ADD3 (adducin 3)
- EP300 (EP300 lysine acetyltransferase)

Down-regulated or lower (24):
AKT1, ALDH7A1, ATP2B2, CALU, COPS7B, COPS8, DOCK6, IDH3A, ITCH, KIAA0509, KRT31, MSX1, NOX4, NPR2, P2RY2, PLP1, PLS3, PON1, PPP2R5D, RPL31, SLC29A1, SLC38A7, TAX1BP1, TMEM106C
